Gene set: LJP006 BT20 24H-PD-0325901-0.37
Species: Homo sapiens
Database: Enrichr library LINCS L1000 Chem Pert
Set type: genes differentially expressed after treatment with a drug or compound
Resource: https://clue.io/

Up-regulated or higher (55):
SLPI, RAB31, BHLHE41, SRD5A1, PSD3, RGCC, SCD, VGLL1, IFITM1, SELENOP, CLDN3, ACKR3, MUC16, BTG2, VTCN1, LIMCH1, IFI27, DDIT4, MUC1, UCP2, PLAAT3, COL1A2, REG1A, LCN2, FAM13A,
MATN2, ABHD4, CSTA, PLAAT4, TXNIP, FOXJ3, PSMB10, PIP, WFDC2, PECR, LGALS3, SELENBP1, EPAS1, MB, GLUL, TSPAN12, HMOX1, IFI44, COL3A1, PIR, SEL1L3, MAP2K6, CALM1, TSC22D3, NELL2,
RFX5, H2AC6, PDCD4, PROM1, CFB

Down-regulated or lower (33):
AK4 AREG BCHE BZW2 CA2 CCN1 CCND1 CD44 DUSP4 EPHA2 FGF13 FOSL1 GDF15 GEM HMOX2 IER3 ITGB5 MAFF MAP2K3 MLPH MMP12 NOP16 NT5E PHLDA1 PHLDA2
PPIF SLC43A3 STOM TFF3 TMSB15A TNIP1 TSPAN4 UGCG
